Gene list: AE-53-IJ74_10uM
Species: Homo sapiens
Database: Harmonizome dataset NIBR DRUG-seq U2OS MoA Box Gene Expression Profiles
Description: Dose=10uM, Desipramine, Norepinephrine Transporter (NET) Inhibitors;Sodium Channel Blockers targeting SLC6A2 (Novartis, 2995)
Link: https://pubchem.ncbi.nlm.nih.gov/compound/2995
Set type: drug perturbation
Association: gene-drug perturbation associations by differential expression of gene following drug perturbation
Measurement: gene expression by RNA-seq

Increased expression (1):
RPLP1

Decreased expression (2):
MKS1, SMUG1
